CPC009 A375 6H-BRD-K77547920-10.0
Homo sapiens, Enrichr library LINCS L1000 Chem Pert

Set type: genes differentially expressed after treatment with a drug or compound
Resource: https://clue.io/

Up-regulated or higher (83):
- ABHD2 (abhydrolase domain containing 2, acylglycerol lipase)
- ADRA1A (adrenoceptor alpha 1A)
- ADSL (adenylosuccinate lyase)
- AGO2 (argonaute RISC catalytic component 2)
- AGRN (agrin)
- AOX1 (aldehyde oxidase 1)
- APOE (apolipoprotein E)
- APOOL (apolipoprotein O like)
- ASRGL1 (asparaginase and isoaspartyl peptidase 1)
- ATP5F1D (ATP synthase F1 subunit delta)
- AURKA (aurora kinase A)
- BSPRY (B-box and SPRY domain containing)
- BTF3P11 (basic transcription factor 3 pseudogene 11)
- BTK (Bruton tyrosine kinase)
- C6orf62 (chromosome 6 open reading frame 62)
- CAPZA2 (capping actin protein of muscle Z-line subunit alpha 2)
- CASP1 (caspase 1)
- CCKAR (cholecystokinin A receptor)
- CCND1 (cyclin D1)
- CMAS (cytidine monophosphate N-acetylneuraminic acid synthetase)
- CNMD (chondromodulin)
- CNOT3 (CCR4-NOT transcription complex subunit 3)
- CNOT8 (CCR4-NOT transcription complex subunit 8)
- COL1A1 (collagen type I alpha 1 chain)
- CRBN (cereblon)
- CYP2W1 (cytochrome P450 family 2 subfamily W member 1)
- DCAF11 (DDB1 and CUL4 associated factor 11)
- DICER1 (dicer 1, ribonuclease III)
- DOCK6 (dedicator of cytokinesis 6)
- DPT (dermatopontin)
- EIF1AX (eukaryotic translation initiation factor 1A X-linked)
- ERG (ETS transcription factor ERG)
- ESR1 (estrogen receptor 1)
- EZH2 (enhancer of zeste 2 polycomb repressive complex 2 subunit)
- FOXC2 (forkhead box C2)
- GET1 (guided entry of tail-anchored proteins factor 1)
- GFAP (glial fibrillary acidic protein)
- GTF2H2B (general transcription factor IIH subunit 2B (pseudogene))
- HEBP1 (heme binding protein 1)
- HEMK1 (HemK methyltransferase 1, mitochondrial release factors N(5)-glutamine)
- HEY1 (hes related family bHLH transcription factor with YRPW motif 1)
- HLF (HLF transcription factor, PAR bZIP family member)
- HLTF (helicase like transcription factor)
- HSP90B1 (heat shock protein 90 beta family member 1)
- HSPG2 (heparan sulfate proteoglycan 2)
- HSPH1 (heat shock protein family H (Hsp110) member 1)
- HTR3A (5-hydroxytryptamine receptor 3A)
- IFI44L (interferon induced protein 44 like)
- IGHM (immunoglobulin heavy constant mu)
- IL27RA (interleukin 27 receptor subunit alpha)
- ITGB3 (integrin subunit beta 3)
- ITGB4 (integrin subunit beta 4)
- KIF5C (kinesin family member 5C)
- KIRREL1 (kirre like nephrin family adhesion molecule 1)
- LOX (lysyl oxidase)
- MAP2K2 (mitogen-activated protein kinase kinase 2)
- MAPRE3 (microtubule associated protein RP/EB family member 3)
- MEIS3P1 (Meis homeobox 3 pseudogene 1)
- MELK (maternal embryonic leucine zipper kinase)
- MPC2 (mitochondrial pyruvate carrier 2)
- MTMR7 (myotubularin related protein 7)
- NBR1 (NBR1 autophagy cargo receptor)
- NCR3 (natural cytotoxicity triggering receptor 3)
- NOSIP (nitric oxide synthase interacting protein)
- NPAS1 (neuronal PAS domain protein 1)
- NR0B2 (nuclear receptor subfamily 0 group B member 2)
- NR2F6 (nuclear receptor subfamily 2 group F member 6)
- NR3C1 (nuclear receptor subfamily 3 group C member 1)
- NREP (neuronal regeneration related protein)
- PHGDH (phosphoglycerate dehydrogenase)
- PKP3 (plakophilin 3)
- PNLIPRP2 (pancreatic lipase related protein 2 (gene/pseudogene))
- POLE2 (DNA polymerase epsilon 2, accessory subunit)
- PSMB5 (proteasome 20S subunit beta 5)
- PTK2B (protein tyrosine kinase 2 beta)
- PYY (peptide YY)
- RGS9 (regulator of G protein signaling 9)
- SMNDC1 (survival motor neuron domain containing 1)
- SYNGR3 (synaptogyrin 3)
- SYTL2 (synaptotagmin like 2)
- VWA7 (von Willebrand factor A domain containing 7)
- ZNF586 (zinc finger protein 586)
- ZXDB (zinc finger X-linked duplicated B)

Down-regulated or lower (65):
ABCC8, ACSBG1, ALDH9A1, ALDOA, APAF1, ARHGAP25, ARHGDIB, ARHGEF40, ASB1, ASS1, ATP5MJ, ATXN7L1, BABAM2, BAD, BRAP, CARMIL1, CD47, CDKL5, CEBPB, CHD3, CHIC2, CHN2, CLN3, CNIH1, COL5A1,
COPE, CPNE6, DAXX, DNAJB1, DUSP3, EBP, EGFR, ELMO1, FERMT2, GMIP, GRK3, H2AC8, H2BC5, HLA-DMA, HROB, JMJD6, LINC01565, LSR, MYL9, OXCT1, POLR1HASP, POP4, PSME2, PTK2, PTPN1,
STAT5B, ZC2HC1C, ZNF821, ZNF839, ZNF84, ZNF862, ZNF93, ZNHIT1, ZP2, ZPBP, ZRSR2, ZSCAN12, ZSCAN16, ZYX, ZZEF1
